Gene set: 8d acetaminophen
Species: Rattus norvegicus
Database: Enrichr library TG GATES 2020
Set type: genes differentially expressed in rat or human cells and tissues after a compound
Resource: https://toxico.nibiohn.go.jp/english/

Genes (217):
Abcb1a, Acly, Acot2, Acsl3, Acsm2, Acyp1, Acyp2, Adgrl2, Adra2b, Agxt2, Akr1c3, Akr7a3, Albfm1, Aldh1a1, Aldh1b1, Amacr, Asns, Atp1a1, Atp5if1, B4galt1, Bco1, Btg2, C12h12orf43, Cacna1f, Cav2,
Ccnd1, Cdh17, Cdk12, Cdkn1a, Cdkn3, Ceacam1, Cers6, Ces1d, Chd1l, Chd7, Chka, Clcn5, Cldn25, Clybl, Cmya5, Coa5, Copg2, Coro1a, Creg1, Crem, Csrp1, Cstf3, Ctdspl, Cxcl12, Cyb5b,
Cyp2j4, Cyp2t1, Cyp3a9, Ddhd1, Ddx60, Decr1, Dennd2a, Dhrs1, Dnajb6, Dtx4, Duoxa1, Ech1, Eci1, Edil3, Ephx1, Esr1, Exosc3, Fam111a, Farp2, Fcmr, Fga, Fgd2, Fgl2, Fkbp5, Gas5,
Gask1b, Gbgt1, Gclm, Ggact, Gimap4, Glrx2, Gpatch4, Gpt2, Grk5, Gsta3, Gsta4, Gstm4, Gstp1, Gulo, Hacd1, Hamp, Herc6, Hes6, Hnrnpu, Hsdl2, Hykk, Iffo1, Ifi44, Ift25, Igfals,
IGHM, Il13ra2, Il1r1, Irs3, Islr, Isyna1, Itga5, Ivd, Jund, Rerg, Kcnj8, Kif13a, Klf12, Klf2, Klf6, Ldlr, Llgl2, LOC100912167, Lrp11, Lrp3, Lrp5, Maf1, Me1, Mgst2, Mims2,
Mllt1, Mphosph8, E2f2, Mybl1, N4bp2l1, Ndst1, Neu2, Notch2, Nqo1, Nr3c1, Nrep, Nrg1, Nupr1, Olr59, Pabpn1, Papss2, Pcsk5, Pcsk6, Pcsk9, Pcyox1, Pdgfrb, Pdpr, Per2, Phgdh, Phlda3,
Pigq, Pla2g12a, Plau, Pmvk, Polg2, Praf2, Prcp, Psma7, Pspc1, Ptpdc1, Ptprf, Ptprk, Ptprs, R3hdm2, Rab30, Ralgps2, Rangrf, Rbm39, Rcan1, Reep6, Retreg1, Rprm, Sardh, Scap, Scrn1,
Sdc1, Slc13a3, Slc17a3, Slc25a48, Slc34a2, Slc39a10, Slc40a1, Slc6a6, Slc6a9, Slco1a6, Smc6, Smpd3, Spata13, Ssx2ip, St6gal1, Stac3, Stra6l, Stx17, Tent5c, Thrsp, Tle3, Tmem106b, Tmem144, Tnfrsf9, Tollip,
Tom1, Tom1l2, Tomm20, Tsc22d1, Tspyl4, Ufl1, Ugt2b34l1, Ugt2b7, Xiap, Xpnpep2, Xylt2, Zbtb34, Zc3h8, Zfp207, Zfpm1, Zpr1, Zswim8
